# 2,6-Dichlorophenethylamine

Organism: Homo sapiens
Source: Enrichr library Proteomics Drug Atlas 2023
Set type: proteins whose abundance changes after treatment with a compound
Resource: https://www.nature.com/articles/s41587-022-01539-0

Up-regulated or higher (143):
- AEN (apoptosis enhancing nuclease)
- AMD1 (adenosylmethionine decarboxylase 1)
- ANKRD13B (ankyrin repeat domain 13B)
- ANKRD46 (ankyrin repeat domain 46)
- AP5S1 (adaptor related protein complex 5 subunit sigma 1)
- ARL4A (ARF like GTPase 4A)
- ARL4D (ARF like GTPase 4D)
- ARMCX5 (armadillo repeat containing X-linked 5)
- ATXN2 (ataxin 2)
- AZGP1 (alpha-2-glycoprotein 1, zinc-binding)
- B3GALNT1 (beta-1,3-N-acetylgalactosaminyltransferase 1 (Globoside blood group))
- BORCS5 (BLOC-1 related complex subunit 5)
- BTG3 (BTG anti-proliferation factor 3)
- CCDC28A (coiled-coil domain containing 28A)
- CCDC91 (coiled-coil domain containing 91)
- CDC25A (cell division cycle 25A)
- CDC6 (cell division cycle 6)
- CDCA4 (cell division cycle associated 4)
- CEMIP (cell migration inducing hyaluronidase 1)
- CEP68 (centrosomal protein 68)
- CLCN2 (chloride voltage-gated channel 2)
- COMMD6 (COMM domain containing 6)
- CPAP (centrosome assembly and centriole elongation protein)
- CTDSPL (CTD small phosphatase like)
- CYP27B1 (cytochrome P450 family 27 subfamily B member 1)
- DCAF16 (DDB1 and CUL4 associated factor 16)
- DCLRE1A (DNA cross-link repair 1A)
- DEPDC1 (DEP domain containing 1)
- DNAH9 (dynein axonemal heavy chain 9)
- E2F3 (E2F transcription factor 3)
- ELK4 (ETS transcription factor ELK4)
- ELL2 (elongation factor for RNA polymerase II 2)
- ETS2 (ETS proto-oncogene 2, transcription factor)
- EVA1C (eva-1 homolog C)
- F2R (coagulation factor II thrombin receptor)
- F3 (coagulation factor III, tissue factor)
- FAM171A1 (family with sequence similarity 171 member A1)
- FANCF (FA complementation group F)
- FCHSD2 (FCH and double SH3 domains 2)
- FEM1A (fem-1 homolog A)
- FOXD2 (forkhead box D2)
- GATD1 (glutamine amidotransferase class 1 domain containing 1)
- GK5 (glycerol kinase 5)
- GPATCH4 (G-patch domain containing 4 (gene/pseudogene))
- GPN2 (GPN-loop GTPase 2)
- HAUS7 (HAUS augmin like complex subunit 7)
- HOXA9 (homeobox A9)
- IFFO1 (intermediate filament family orphan 1)
- INO80C (INO80 complex subunit C)
- IVNS1ABP (influenza virus NS1A binding protein)
- JPT1 (Jupiter microtubule associated homolog 1)
- KLF5 (KLF transcription factor 5)
- LGALSL (galectin like)
- LRRFIP1 (LRR binding FLII interacting protein 1)
- MAGEA12 (MAGE family member A12)
- MAP4K4 (mitogen-activated protein kinase kinase kinase kinase 4)
- MED19 (mediator complex subunit 19)
- MERTK (MER proto-oncogene, tyrosine kinase)
- MOCS2 (molybdenum cofactor synthesis 2)
- MRAS (muscle RAS oncogene homolog)
- MRGBP (MRG domain binding protein)
- NFE2L1 (NFE2 like bZIP transcription factor 1)
- NFKBIE (NFKB inhibitor epsilon)
- NME6 (NME/NM23 nucleoside diphosphate kinase 6)
- NR1H2 (nuclear receptor subfamily 1 group H member 2)
- NR3C1 (nuclear receptor subfamily 3 group C member 1)
- NRXN3 (neurexin 3)
- NTAN1 (N-terminal asparagine amidase)
- PALM3 (paralemmin 3)
- PAQR7 (progestin and adipoQ receptor family member 7)
- PDSS1 (decaprenyl diphosphate synthase subunit 1)
- PHLDA3 (pleckstrin homology like domain family A member 3)
- PIP (prolactin induced protein)
- PLEKHG2 (pleckstrin homology and RhoGEF domain containing G2)
- PLEKHN1 (pleckstrin homology domain containing N1)
- PLIN2 (perilipin 2)
- PLK4 (polo like kinase 4)
- PPP1R15B (protein phosphatase 1 regulatory subunit 15B)
- PPP2R2D (protein phosphatase 2 regulatory subunit Bdelta)
- PRODH (proline dehydrogenase 1)
- PRSS12 (serine protease 12)
- PSMG3 (proteasome assembly chaperone 3)
- PSMG4 (proteasome assembly chaperone 4)
- R3HDM4 (R3H domain containing 4)
- RADX (RPA1 related single stranded DNA binding protein, X-linked)
- RALGAPB (Ral GTPase activating protein non-catalytic subunit beta)
- RBIS (ribosomal biogenesis factor)
- RBX1 (ring-box 1)
- RMI2 (RecQ mediated genome instability 2)
- RMND5B (required for meiotic nuclear division 5 homolog B)
- RND3 (Rho family GTPase 3)
- RNF135 (ring finger protein 135)
- RNF26 (ring finger protein 26)
- RPE (ribulose-5-phosphate-3-epimerase)
- RPL31 (ribosomal protein L31)
- RPL37 (ribosomal protein L37)
- RYK (receptor like tyrosine kinase)
- SAMD4A (sterile alpha motif domain containing 4A)
- SATB2 (SATB homeobox 2)
- SDCCAG8 (SHH signaling and ciliogenesis regulator SDCCAG8)
- SEMA7A (semaphorin 7A (JohnMiltonHagen blood group))
- SFXN5 (sideroflexin 5)
- SH3BP2 (SH3 domain binding protein 2)
- SH3RF2 (SH3 domain containing ring finger 2)
- SLC25A37 (solute carrier family 25 member 37)
- SLC39A4 (solute carrier family 39 member 4)
- SMAD3 (SMAD family member 3)
- SPC24 (SPC24 component of NDC80 kinetochore complex)
- SPRTN (SprT-like N-terminal domain)
- STC2 (stanniocalcin 2)
- STK11IP (serine/threonine kinase 11 interacting protein)
- SYTL3 (synaptotagmin like 3)
- TAB3 (TGF-beta activated kinase 1 (MAP3K7) binding protein 3)
- TATDN2 (TatD DNase domain containing 2)
- TBC1D14 (TBC1 domain family member 14)
- TCEA2 (transcription elongation factor A2)
- TCF12 (transcription factor 12)
- TCTN2 (tectonic family member 2)
- TFDP2 (transcription factor Dp-2)
- THAP4 (THAP domain containing 4)
- THAP9 (THAP domain containing 9)
- TIMM8A (translocase of inner mitochondrial membrane 8A)
- TMEM39A (transmembrane protein 39A)
- TNFRSF21 (TNF receptor superfamily member 21)
- TNS2 (tensin 2)
- TRIB3 (tribbles pseudokinase 3)
- TRIM8 (tripartite motif containing 8)
- TSPYL4 (TSPY like 4)
- TYSND1 (trypsin like peroxisomal matrix peptidase 1)
- UBE2G2 (ubiquitin conjugating enzyme E2 G2)
- USP43 (ubiquitin specific peptidase 43)
- VCF1 (VCP nuclear cofactor family member 1)
- VHL (von Hippel-Lindau tumor suppressor)
- XRCC2 (X-ray repair cross complementing 2)
- ZCCHC14 (zinc finger CCHC-type containing 14)
- ZCCHC2 (zinc finger CCHC-type containing 2)
- ZMYND19 (zinc finger MYND-type containing 19)
- ZNF142 (zinc finger protein 142)
- ZNF564 (zinc finger protein 564)
- ZNF724 (zinc finger protein 724)
- ZNF8 (zinc finger protein 8)
- ZNF814 (zinc finger protein 814)
- ZW10 (zw10 kinetochore protein)

Down-regulated or lower (144):
RETREG2 TP53 ESYT2 ZNF611 TMOD3 PCBD1 TIAM2 PNPO DNAH1 SLC38A5 YIPF4 TAF10 EIF4EBP1 MED31 LYRM1 PGBD2 TACC3 TPP1 SLC19A2 PSME1 PTPRS MSX2 LYSMD2 MAGEA2 ABHD2
PSAP IGBP1 OSTF1 ZNF711 TM7SF2 PXN EPHB3 TRHDE NMRK1 IGFBP3 BORCS6 PAH GANC TRANK1 ST13 KLHDC3 SPCS1 PSMC1 HPCAL1 CLTB ANKRD18B PPP1R2B METRN FKBP1A REEP1
KCNAB1 ZSCAN25 MCRIP1 DSCAML1 MIPOL1 AK2 SAT2 PPP1R14C PTPRF TMEM64 CTBS STMN1 RNF126 SUMF2 CARD8 TMEM38B EPDR1 DYNLT3 ZNF324 DGAT1 TMT1A SLC26A11 DXO EXT1 ADGRE2
CALU PAXX UQCRB RAC3 ANKRD10 AKR1C3 UBXN1 TMOD1 SNAPIN CCDC158 S100A13 NUDT8 FKBP14 ACTBL2 GCC1 PDRG1 STMN2 FN1 CKS1B MT1X TOX2 TGFB1I1 PDZD11 LYSMD3 RELL1
PPP1R14B OGDHL STOML1 JMJD8 GGACT HLA-F HSPA8 SNX29 HRH1 GEMIN8 ZNF618 CMC2 ARHGEF40 RAB8B CNEP1R1 PXMP4 SDHAF4 RCN1 PHETA1 CFAP36 FBXW8 LAMP2 ITGB1 DTD1 ZHX2
USB1 ANO8 FTL DRC4 HYKK ZYX GPR180 WTAP FBXL15 KLHL23 HM13 SGCE ETV3 PMVK HBA1 CD274 ZDHHC3 VPS37C ETV5
